# BRD-K48488978_YM-201636_HEPG2_24_h_1.11_um

Organism: Homo sapiens
Source: Harmonizome dataset LINCS L1000 CMAP Signatures of Differentially Expressed Genes for Small Molecules
Set type: small molecule perturbation
Association: gene-small molecule associations by differential expression of gene following small molecule perturbation
Measurement: gene expression by L1000 assay

Increased expression (66):
1060P11.3, ACAT2, ACLY, ACSL1, AKR1C1, AKR1C2, AKR1C3, ALDH2, ALDOC, BPIFA1, C5, CES1, CYP1B1, CYP51A1, DDIT4, DHCR7, EBP, ELOVL6, EPHX1, FADS1, FDFT1, FDPS, FGFR4, FGG, GLUL,
GM2A, GPER1, GSTA1, GSTA4, HMGCR, HMGCS1, HMOX1, IDI1, IL17RB, LDLR, LIPA, LPIN1, LSS, LY75, MAF, MSMO1, MYBL1, NEFH, NMRK1, NSDHL, NUPR1, OBSL1, PROM1, PSAP, PSMB8,
RABGAP1L, SC5D, SCD, SERPINA1, SLC2A6, SQLE, SREBF2, TF, TM7SF2, TMEM97, TNS3, TSPAN8, TST, TXNIP, UBE2L6, YPEL5

Decreased expression (47):
ACKR1, ACTG2, ADM, AKAP12, ANXA3, ARHGDIB, ATF3, BTG3, CCT2, CDC42, CFLAR, CLDN7, COL1A1, COL1A2, COL3A1, COL6A3, CXADR, CXCL9, CXCR4, DUSP6, EIF2S1, EREG, FABP5, FOSL1, GAL,
GEM, HES1, HOXB7, ICAM1, IER3, KRT18, MAFF, MMP9, MRPS28, MYCBP, NETO2, ODC1, PA2G4, PHLDA1, PKIG, SPRY1, SRM, TNC, TNFRSF21, UBE2C, YWHAE, ZFP36L1
